# S-Adenosyl-L-methionine (disulfate tosylate)_Hs 766T

Organism: Homo sapiens
Source: Harmonizome dataset Tahoe Therapeutics Tahoe 100M Perturbation Atlas
Set type: drug perturbation
Association: gene-drug perturbation associations by differential expression of gene following drug perturbation
Measurement: gene expression by RNA-seq

S-Adenosyl-L-methionine (disulfate tosylate) perturbation in Hs 766T cell line (Tahoe Therapeutics)

Increased expression (100):
- PTMA (prothymosin alpha)
- GAPDH (glyceraldehyde-3-phosphate dehydrogenase)
- HLA-B (major histocompatibility complex, class I, B)
- TPT1 (tumor protein, translationally-controlled 1)
- HSPA5 (heat shock protein family A (Hsp70) member 5)
- RPS25 (ribosomal protein S25)
- RPS8 (ribosomal protein S8)
- CLU (clusterin)
- RPS21 (ribosomal protein S21)
- S100A10 (S100 calcium binding protein A10)
- STC1 (stanniocalcin 1)
- HSP90B1 (heat shock protein 90 beta family member 1)
- RPL35A (ribosomal protein L35a)
- NAMPT (nicotinamide phosphoribosyltransferase)
- RPL34 (ribosomal protein L34)
- RPS24 (ribosomal protein S24)
- OGA (O-GlcNAcase)
- SCD (stearoyl-CoA desaturase)
- RPLP1 (ribosomal protein lateral stalk subunit P1)
- GNAS (GNAS complex locus)
- YWHAB (tyrosine 3-monooxygenase/tryptophan 5-monooxygenase activation protein beta)
- B2M (beta-2-microglobulin)
- GPRC5A (G protein-coupled receptor class C group 5 member A)
- SPINK5 (serine peptidase inhibitor Kazal type 5)
- RPLP2 (ribosomal protein lateral stalk subunit P2)
- KDM3A (lysine demethylase 3A)
- RPS29 (ribosomal protein S29)
- SERPINE1 (serpin family E member 1)
- CAVIN1 (caveolae associated protein 1)
- MT2A (metallothionein 2A)
- EMP1 (epithelial membrane protein 1)
- HM13 (histocompatibility minor 13)
- RPS6 (ribosomal protein S6)
- BLCAP (BLCAP apoptosis inducing factor)
- RPL7A (ribosomal protein L7a)
- RPS23 (ribosomal protein S23)
- GOLGA4 (golgin A4)
- RPL36A (ribosomal protein L36a)
- DHRS3 (dehydrogenase/reductase 3)
- RPS27A (ribosomal protein S27a)
- CANX (calnexin)
- VDAC1 (voltage dependent anion channel 1)
- DSTN (destrin, actin depolymerizing factor)
- ARRDC3 (arrestin domain containing 3)
- RPS11 (ribosomal protein S11)
- RPL8 (ribosomal protein L8)
- NPEPPS (aminopeptidase puromycin sensitive)
- UBC (ubiquitin C)
- KIAA1217 (KIAA1217)
- CEMIP (cell migration inducing hyaluronidase 1)
- UBE2V1 (ubiquitin conjugating enzyme E2 V1)
- RPL12 (ribosomal protein L12)
- WSB1 (WD repeat and SOCS box containing 1)
- ETS2 (ETS proto-oncogene 2, transcription factor)
- POLR2A (RNA polymerase II subunit A)
- EIF1 (eukaryotic translation initiation factor 1)
- LOXL2 (lysyl oxidase like 2)
- ZNFX1 (zinc finger NFX1-type containing 1)
- TAX1BP1 (Tax1 binding protein 1)
- MARCHF6 (membrane associated ring-CH-type finger 6)
- S100A6 (S100 calcium binding protein A6)
- RPS13 (ribosomal protein S13)
- SEC31A (SEC31 homolog A, COPII component)
- MINDY2 (MINDY lysine 48 deubiquitinase 2)
- CUL4B (cullin 4B)
- SFTPA2 (surfactant protein A2)
- EEF2 (eukaryotic translation elongation factor 2)
- ARFGEF2 (ARF guanine nucleotide exchange factor 2)
- TMSB4X (thymosin beta 4 X-linked)
- ARF1 (ARF GTPase 1)
- PDK3 (pyruvate dehydrogenase kinase 3)
- RPL37A (ribosomal protein L37a)
- CALR (calreticulin)
- PLEC (plectin)
- RPL19 (ribosomal protein L19)
- STAU1 (staufen double-stranded RNA binding protein 1)
- SLC6A6 (solute carrier family 6 member 6)
- CTNNA1 (catenin alpha 1)
- MGP (matrix Gla protein)
- IER3 (immediate early response 3)
- RPL27A (ribosomal protein L27a)
- LMNA (lamin A/C)
- RPL26 (ribosomal protein L26)
- SRP72 (signal recognition particle 72)
- ZFR (zinc finger RNA binding protein)
- RPS10 (ribosomal protein S10)
- ADIRF (adipogenesis regulatory factor)
- SP100 (SP100 nuclear body protein)
- IGF2 (insulin like growth factor 2)
- ACBD3 (acyl-CoA binding domain containing 3)
- CD99 (CD99 molecule (Xg blood group))
- RPL38 (ribosomal protein L38)
- HLA-E (major histocompatibility complex, class I, E)
- PTP4A2 (protein tyrosine phosphatase 4A2)
- FAM107B (family with sequence similarity 107 member B)
- RPS6KA3 (ribosomal protein S6 kinase A3)
- MORF4L2 (mortality factor 4 like 2)
- CTNND1 (catenin delta 1)
- PLAT (plasminogen activator, tissue type)
- IFI6 (interferon alpha inducible protein 6)

Decreased expression (100):
- IL1RAPL1 (interleukin 1 receptor accessory protein like 1)
- CD55 (CD55 molecule (Cromer blood group))
- PALM2AKAP2 (PALM2 and AKAP2 fusion)
- FLNB (filamin B)
- DPYD (dihydropyrimidine dehydrogenase)
- MTSS1 (MTSS I-BAR domain containing 1)
- HERC4 (HECT and RLD domain containing E3 ubiquitin protein ligase 4)
- PDLIM5 (PDZ and LIM domain 5)
- SLC35F3 (solute carrier family 35 member F3)
- LMO7 (LIM domain 7)
- PSD3 (pleckstrin and Sec7 domain containing 3)
- PDE4D (phosphodiesterase 4D)
- LAMC2 (laminin subunit gamma 2)
- ANO1 (anoctamin 1)
- PLS3 (plastin 3)
- HMGA2 (high mobility group AT-hook 2)
- PHLDB2 (pleckstrin homology like domain family B member 2)
- PRSS23 (serine protease 23)
- ALCAM (activated leukocyte cell adhesion molecule)
- DDX60L (DExD/H-box 60 like)
- AMOTL1 (angiomotin like 1)
- KCNMA1 (potassium calcium-activated channel subfamily M alpha 1)
- BCAR3 (BCAR3 adaptor protein, NSP family member)
- INTS6 (integrator complex subunit 6)
- RAI14 (retinoic acid induced 14)
- POTEF (POTE ankyrin domain family member F)
- MECOM (MDS1 and EVI1 complex locus)
- MSN (moesin)
- RASAL2 (RAS protein activator like 2)
- EXT1 (exostosin glycosyltransferase 1)
- HIVEP3 (HIVEP zinc finger 3)
- THSD4 (thrombospondin type 1 domain containing 4)
- CDK6 (cyclin dependent kinase 6)
- MBOAT2 (membrane bound glycerophospholipid O-acyltransferase 2)
- MYH9 (myosin heavy chain 9)
- GRB10 (growth factor receptor bound protein 10)
- SULF2 (sulfatase 2)
- CDC42BPA (CDC42 binding protein kinase alpha)
- PICALM (phosphatidylinositol binding clathrin assembly protein)
- LAMA5 (laminin subunit alpha 5)
- TIMP3 (TIMP metallopeptidase inhibitor 3)
- ADAMTS6 (ADAM metallopeptidase with thrombospondin type 1 motif 6)
- DDAH1 (dimethylarginine dimethylaminohydrolase 1)
- FTH1 (ferritin heavy chain 1)
- RCOR1 (REST corepressor 1)
- ZSWIM6 (zinc finger SWIM-type containing 6)
- GBE1 (1,4-alpha-glucan branching enzyme 1)
- TRIO (trio Rho guanine nucleotide exchange factor)
- TJP1 (tight junction protein 1)
- MPRIP (myosin phosphatase Rho interacting protein)
- ATP2B4 (ATPase plasma membrane Ca2+ transporting 4)
- LUZP1 (leucine zipper protein 1)
- RNF217 (ring finger protein 217)
- HSPG2 (heparan sulfate proteoglycan 2)
- KLF12 (KLF transcription factor 12)
- ACTN4 (actinin alpha 4)
- SULF1 (sulfatase 1)
- IMMP2L (inner mitochondrial membrane peptidase subunit 2)
- PALLD (palladin, cytoskeletal associated protein)
- HMGA1 (high mobility group AT-hook 1)
- EGFR (epidermal growth factor receptor)
- APLP2 (amyloid beta precursor like protein 2)
- NRIP1 (nuclear receptor interacting protein 1)
- RABGAP1L (RAB GTPase activating protein 1 like)
- PLCE1 (phospholipase C epsilon 1)
- PTK2 (protein tyrosine kinase 2)
- LAMC1 (laminin subunit gamma 1)
- ASAP2 (ArfGAP with SH3 domain, ankyrin repeat and PH domain 2)
- DGKH (diacylglycerol kinase eta)
- MUC5AC (mucin 5AC, oligomeric mucus/gel-forming)
- CAPRIN2 (caprin family member 2)
- NAV2 (neuron navigator 2)
- DENND1A (DENN domain containing 1A)
- ZEB1 (zinc finger E-box binding homeobox 1)
- AKAP13 (A-kinase anchoring protein 13)
- FOXO1 (forkhead box O1)
- SETX (senataxin)
- NEK7 (NIMA related kinase 7)
- CDK17 (cyclin dependent kinase 17)
- RAP1B (RAP1B, member of RAS oncogene family)
- KCNK1 (potassium two pore domain channel subfamily K member 1)
- CDH11 (cadherin 11)
- CDKN2A (cyclin dependent kinase inhibitor 2A)
- KIAA1549L (KIAA1549 like)
- FOSL1 (FOS like 1, AP-1 transcription factor subunit)
- PRELID2 (PRELI domain containing 2)
- TBC1D22A (TBC1 domain family member 22A)
- TEAD1 (TEA domain transcription factor 1)
- RIN2 (Ras and Rab interactor 2)
- FBXW7 (F-box and WD repeat domain containing 7)
- LRRFIP1 (LRR binding FLII interacting protein 1)
- SLCO1B3 (solute carrier organic anion transporter family member 1B3)
- TNS3 (tensin 3)
- MACF1 (microtubule actin crosslinking factor 1)
- ACTN1 (actinin alpha 1)
- BTBD10 (BTB domain containing 10)
- DDX17 (DEAD-box helicase 17)
- BRIP1 (BRCA1 interacting DNA helicase 1)
- EFNA5 (ephrin A5)
- ETS1 (ETS proto-oncogene 1, transcription factor)
